Organism: Homo sapiens
Source: CM4AI KOLF21J CRISPRi Gene Perturbation Atlas, Harmonizome

Up-regulated genes (67):
ABCB5, ABHD11, ALYREF, ANKS3, ANKZF1, AURKC, CCDC3, CCNG2, CLPTM1, DOT1L, ERV3-1-ZNF117, ETNPPL, FBXO33, GMPR, GPR156, GSPT1, GTF2F1, HDDC3, KCTD8, KIAA0319, KLHL21, MACIR, MAGT1, MAP3K14, MBD6,
MFSD2B, MGST2, MPZL1, MRO, MYC, MYO1H, NCDN, NEDD4, NHEJ1, NOD1, NPIPA7, NXPH1, PACRG, PBLD, PBX4, PCSK4, PHLDA3, POFUT3, RAB32, RABGGTB, RFX5, RHBDD2, RHOBTB1, SEMA3C, SLC37A3,
SLC39A8, SLC66A1, SNAI1, SPRYD7, TEN1, TEPSIN, TEX14, TFAP2C, THG1L, TOP3B, TSPAN11, TTYH1, WDR46, WDR90, YPEL4, ZNF277, ZNF497

Silenced gene: TUBGCP2
